# CRCGN015_MCF10A.WT.HP_24H:N16

Organism: Homo sapiens
Source: Harmonizome dataset Carcinogenome Chemical Perturbation Carcinogenicity Signatures
Set type: small molecule perturbation
Association: gene-small molecule perturbation associations by differential expression of gene following small molecule perturbation
Measurement: gene expression by L1000 assay

1,2-epoxybutane 97.3 um perturbation at 24 h in MCF10A.WT.HP (Carcinogenome)

Increased expression (8):
HBA1, EPHB2, DENND2D, ACAA1, CASP7, CCL2, FAIM, ANKRD10

Decreased expression (15):
- KIF14 (kinesin family member 14)
- HSPA8 (heat shock protein family A (Hsp70) member 8)
- CCNB1 (cyclin B1)
- HMG20B (high mobility group 20B)
- UFM1 (ubiquitin fold modifier 1)
- DNAJA3 (DnaJ heat shock protein family (Hsp40) member A3)
- NUP85 (nucleoporin 85)
- SGK1 (serum/glucocorticoid regulated kinase 1)
- KCTD2 (potassium channel tetramerization domain containing 2)
- TMEM94 (transmembrane protein 94)
- SUMO4 (small ubiquitin like modifier 4)
- MRPL58 (mitochondrial ribosomal protein L58)
- ASPM (assembly factor for spindle microtubules)
- MRPS7 (mitochondrial ribosomal protein S7)
- KRT14 (keratin 14)
